Organism: Homo sapiens
Source: Enrichr library Sciplex Drug Perturbation Signatures 2025
Set type: genes differentially expressed after treatment with a drug or compound
Resource: https://jaspar.elixir.no/

Up-regulated or higher (498):
AADAC AAK1 AARS1 ABCC3 ABHD17C ABHD2 ABHD3 ABL1 ABLIM1 ABTB3 ACBD3 ACSF2 ACTG1 ACTR1A AEBP2 AFF4 AGAP1 AGFG1 AHCY AKR1B1 AKR1B10 AKR1C1 AKR1C2 AKR1C3 ALDH1A1
ALDH3A1 ALDH3B1 ALG3 ANKRD11 ANKRD26 ANO6 ANXA3 ANXA8L1 AOPEP AP1M1 AP2M1 APBA2 APH1B APP APPBP2 APRT AREG ARHGAP18 ARL2 ARPC4-TTLL3 ASTN2 ATG9A ATP1B1 ATP5F1B ATP5F1E
ATP6V0A1 ATXN3 B4GALT5 BAIAP2L1 BANP BAZ2B BCAS3 BCL2L1 BFAR BICC1 BOD1L1 BORCS5 BRAF C2CD3 CALM1 CALR CAMK1D CAMK2D CAPN2 CAV1 CAVIN1 CBR1 CBX1 CCNT1 CCNY
CCT8 CD151 CD44 CD63 CD81 CDC25C CDK2AP2 CEACAM6 CELSR1 CEP120 CHMP2A CHST11 CHST12 CHST3 CHURC1 CINP CLIP1 CLIP2 CMIP CNIH1 CNNM1 CNTN1 COPB1 COX4I1 COXFA4
CPNE1 CPNE4 CPPED1 CPSF2 CRTC1 CSGALNACT1 CST3 CTPS1 CTPS2 CTSA CWC27 CXXC1 CYB5R3 CYBRD1 CYP20A1 CYTH3 DAPK1 DDX50 DIAPH2 DIDO1 DMAC1 DMTN DNAAF9 DNAJC3 DNAJC8
DNMBP DOCK5 DOP1A DPP9 DPYSL2 DRAP1 DTD1 E2F3 ECHDC1 ECPAS ECT2 EGFL7 EGFR EHD2 EPHX1 EREG ERGIC1 EXOC4 EXOSC2 FANCC FGD4 FGD6 FLNA FLNB FOCAD
FTL FUT8 GALNT1 GALNT11 GAPDH GCLC GDE1 GDF15 GFPT1 GIPC1 GIT2 GNAQ GNAS GPD2 GPR39 GPS2 GPX2 GRAMD1B GRIN2B GRSF1 GSAP GSK3B GSTK1 GSTP1 GTF2H1
HDLBP HEATR5A HECTD1 HERC4 HIP1 HLCS HNRNPC HNRNPF HPS5 HSP90B1 HSPA4 HSPA5 IFT172 IGF1R IGSF1 IGSF11 IKBIP IMMP2L INHBB INTS2 IP6K2 IQGAP2 ITPR1 ITPRIP JADE1
JUP KAT6B KATNIP KCTD1 KDM2A KIAA0319L KIF3B KIFC3 KLHDC10 KLHL20 KPNB1 KRT18 KRT19 KRT7 KRT8 KRT81 LACTB2 LAMA5 LARGE1 LHFPL2 LIPH LPIN1 LPP MAN1A2 MANF
MAP1B MAP2K1 MAP3K4 MAP3K5 MAP4K4 MARK2 MAST4 MATN2 MAVS MAX MBNL2 MCM8 MDM2 MEF2A MEGF9 METTL25B MGME1 MICAL3 MKLN1 MLLT3 MPHOSPH9 MRPL13 MRPL41 MRTFA MSI2
MTDH MTHFD1L MTHFD2 MYEF2 MYO10 MYO5A MYOF N4BP2 NAA38 NAGLU NBEAL1 NBPF12 NCOA2 NCOA3 NDE1 NDUFA10 NDUFS8 NEK8 NEO1 NETO2 NFE2L1 NFKB1 NMRAL1 NPM1 NQO1
NR5A2 NRG1 NSMCE2 NUDT5 NUMA1 P4HB PACS1 PACSIN2 PAFAH1B3 PALLD PAPPA PARD3 PARD6B PARP1 PAWR PCDH9 PCMT1 PDE1C PDE7A PDE7B PDIA4 PDIA6 PELI2 PERP PEX7
PGAP2 PGM2L1 PGM3 PHGDH PIGS PIK3C2A PKD1L2 PKM PLCB1 PLCE1 PLEKHA7 PLOD2 PLS3 PMF1-BGLAP POLG2 POLR2J POTEF PPFIA1 PPIB PPM1D PPP1R9A PPP2R2A PRPF40B PRSS23 PSMB1
PTMA PTPRJ PTPRK R3HDM2 RAB1A RAB1B RAB2A RAB6A RABEP1 RACK1 RBFOX3 RBMS2 REEP3 RFK RGS20 RNASEH1 RNF13 RNF213 RPH3AL RPL10A RPL13A RPL15 RPL18A RPL21 RPL27A
RPL3 RPL30 RPL37 RPL37A RPL4 RPL6 RPL7A RPLP0 RPS12 RPS15 RPS17 RPS2 RPS23 RPS6 RSF1 RSL24D1 RSU1 RTN3 RTN4 RUFY1 S100A11 S100A4 S100A6 SACS SAFB
SANBR SBF2 SCAP SDCCAG8 SEC23B SECISBP2L SEL1L SELENON SETBP1 SETD3 SGCD SH3GLB2 SIL1 SLA2 SLC23A1 SLC2A1 SLC33A1 SLC35F3 SLC35F5 SLC35F6 SLC38A1 SLC38A2 SLC39A11 SLC44A5 SLC75A1
SLC7A1 SMAD3 SMARCB1 SMIM14 SMYD3 SND1 SNX14 SOCS4 SOCS5 SOX12 SPINT2 SPTBN1 SQSTM1 SREBF2 SSB SSBP3 ST13 STK32B STK39 SYCP2L SYT1 SZT2 TAB2 TAX1BP1 TBC1D5
TCF7L2 TEAD1 TFCP2 TFDP2 TIMP4 TKT TLE5 TLR6 TM4SF18 TMBIM6 TMCC1 TMEM106B TMEM156 TMEM178B TMEM258 TMEM97 TMPRSS4 TNFAIP8 TNPO1 TP63 TPD52 TPD52L1 TPI1 TPT1 TRAM1
TRIM44 TRIML2 TRIOBP TRIP11 TRMT112 TSKU TSPO TTC3 TTC6 TXNRD1 UACA UBA52 UBE2H UBL4A UBR2 UBTD2 UBXN2A UGDH USP12 USP25 USP47 USP49 UTP4 UTRN VDAC2
VEZT VKORC1 WAPL WARS1 WASF2 WDR7 XIAP XPC YAP1 YIF1B YWHAB ZBED5 ZBTB20 ZBTB38 ZDHHC9 ZEB1 ZMAT3 ZNF248 ZNF461 ZNF566 ZNF704 ZNF800 ZRANB1

Down-regulated or lower (500):
RHPN2, PHLDB2, PUM2, ZBTB35, EIF2B3, AGPS, TGFBR3, CLU, RBM15, MED13, PON2, OLA1, USP32, BTRC, CCT4, BTBD7, MGST3, IREB2, GLIS3, FDFT1, SLC22A3, PRRC2C, DHX57, HSP90AA1, TPR,
ACACA, RRM2, MRPS35, MYO1E, SESTD1, PTPRF, BMPR1B, NAA25, CDC42SE2, MKI67, TUBD1, NT5C2, UBAC2, NSD1, ETNK1, SP3, FOSL1, FLVCR1, MYH9, VTI1A, FN1, SHANK2, LRP10, RFX7, KMT2C,
RRBP1, GABRB3, MAGT1, TBC1D14, SCN9A, EVA1C, PHKB, LGALS12, PDE4B, CEP290, SPATS2L, DHDDS, ASPH, NME7, HERC1, MRTFB, NUP107, FUS, LMNA, FMNL2, MGST1, MPRIP, ANKRD44, FAM107B, IFT54,
JPT1, BCAS1, EHBP1, GCFC2, SFPQ, FAF2, IPO7, CNOT10, HUWE1, POLR2A, GPATCH2, GPCPD1, ANKIB1, FOXK2, NOLC1, UNC13B, PRC1, PIP5K1A, GON4L, RNASE12, EIF4G2, BCAR3, FARP1, KLF12, PROS1,
NUP153, MEIS2, AAGAB, HOMER2, NEDD4, ERN1, SRFBP1, CENPF, ANKRD30A, PM20D1, DNPEP, JMJD1C, RAD18, WWOX, PLEKHH2, DIS3L2, TNRC6B, PPA2, RBM6, ETFA, RANBP17, FGB, PMEPA1, EXOC6B, GATAD2B,
HJURP, NPAS2, SNRNP70, CDK6, TCF25, AUTS2, TUBB, ZMYM2, CAPZA1, STRN, TPM1, THOC2, CMSS1, AURKA, CACNA2D1, VPS13A, EML4, MAP3K1, ABCA3, BTG1, BZW2, RBFOX2, MED13L, LRIF1, MAP7,
GLI2, TRA2A, BIRC6, ANKRD17, PNKP, VCP, YWHAZ, NBAS, BMPR2, KCNK1, CD46, THSD4, BSG, CP, PRKCA, ASPM, PTK2, OSBPL10, GIGYF2, HSPA9, KLF6, RBL1, LUC7L3, NRIP1, CNTNAP3B,
SIPA1L3, SREK1, TMEM245, TM9SF3, EP300, MAP3K14, LARP1, ARIH2, FSD1L, CDC42BPA, ATAD5, ARIH1, TRIO, LONP2, FAM219A, MYCBP2, XPO6, MIS18BP1, TCERG1, ERRFI1, ELP4, ESYT2, SKIL, UQCC1, KYNU,
PITPNA, PPM1H, NR4A1, ERBB3, ANXA1, TATDN1, QRICH1, RAD51B, ARHGAP26, MPG, TCF12, CDC27, NOL10, SON, FBL, SMC5, ARID1B, TANK, LMBR1, PTPRA, CELF1, ATAD2, PCYOX1, VPS13B, HSP90AB1,
RNASE1, EGLN1, HELZ, PDE4D, BNIP2, ANTXR1, RAP1B, FAM20B, LRPPRC, YLPM1, SLC25A43, TAF1B, VOPP1, NRP1, MAP3K20, RPS3, PDLIM5, PHF14, NCOR1, ANKS1A, NFIA, PAFAH1B1, CHORDC1, HSPD1, DPP8,
WDFY2, STXBP5, NF1, SLC45A4, PKP4, LMAN1, SEC11A, DPY19L1, SMAD2, BRD4, EPAS1, SERPINA2, MFHAS1, DDX56, DCBLD2, CYB5B, XRCC5, ZNRF3, TASOR, SMARCC1, GPC6, TMTC2, NHSL1, PRPF8, ASH1L,
ZFAND6, CHD4, TGFB1, HIPK3, IQGAP1, CLDN2, WWTR1, HDAC8, PCMTD1, ABCC4, GRAMD1A, NUP88, SLTM, AKAP12, PLEKHA5, TMED3, MUC5B, RPL23A, RAVER2, SSH1, TMEM131, GTF2E2, CACNA1D, RAB10, ARL15,
SLC7A5, UBR3, VMP1, PCSK5, ALDH3A2, SMURF1, LIMS1, ENSA, LARP4, G3BP1, TTC19, KIF18A, SLC12A2, NOVA1, COPA, BRIP1, SBNO1, CA12, KTN1, KIF13B, GLG1, SOAT1, KIF18B, UGGT2, SRRM2,
DMXL2, KDELR1, ITGB5, FCGBP, LDLRAD4, BTAF1, RDX, USP36, NFAT5, RFWD3, SAP30BP, TAPBP, SNTB2, ROCK2, POLK, FOXJ3, FGFR1, AGO2, FOXN2, EIF3B, CSNK1D, TENT2, COP1, RTTN, LLGL2,
RABEPK, HNRNPU, CAND1, THRAP3, RPL19, WDFY3, CPT1A, DCAF6, NDUFB6, SEPTIN6, CTBP2, ITGB1, CASK, GPATCH8, SRGAP1, SINHCAF, MCPH1, GTF2IRD1, TNRC18, MIPOL1, MTA3, STIL, CLN6, XRN2, TBX18,
VCL, ANXA4, CPSF6, SUPT6H, VPS72, HM13, CFH, MYO19, RPTOR, ATE1, DZIP1, BAZ1B, SLX4IP, ELL2, R3HDM1, PDE8A, TC2N, UBA2, OPA3, FAM133B, ITPR2, LCLAT1, ALDH7A1, PRKCSH, GOLGA4,
MYADM, PLEC, FAM13B, CHRNA5, TARBP1, ABCC1, LDLR, CEBPZOS, AHCYL2, ACSL3, FADS2, AQR, PEX14, GMDS, IPO9, SPATS2, TPM4, LRRFIP1, FBXO17, CENPP, PIAS1, ARHGAP11A, TPX2, EIF3A, WDR33,
RBPJ, ERC1, GPRC5A, ATM, ANXA2, AKAP1, MTUS1, TNKS2, LYN, TLN1, WAC, GNPDA1, BPTF, DNA2, ARMC9, UBE2D2, SNX1, PCNX2, TET3, LMTK2, EEFSEC, SLC25A21, NCAPG2, GCLM, AKAP13,
EEF1D, RHOBTB1, NOP58, NUP214, HELLS, SLC4A7, LPGAT1, PTPN3, COL5A2, RNF19A, QSER1, UBE2R2, ACLY, DICER1, NFX1, AHI1, GATAD2A, DENND5B, HGD, FAT1, SFXN5, IRS2, PPHLN1, LAMB1, PRKDC,
GBE1, FNBP4, CAMKMT, WWC1, DHX37, RERE, MAPK14, NPRL3, FAF1, MACROD2, SMC4, SNAP25, PUS7, CREM, NR4A2, RRP12, KMT2A, PHB2, KLF5, KHDRBS1, MGAT5, MAP4K3, CENPE, NBEA, MYO1D

Gene set: A549 MERCAPTOPURINE 10UM 24H
